Organism: Mus musculus (genes given as human orthologs)
Source: ChEA3 benchmark signatures
Content: genes that go up after a single transcription factor is knocked out, knocked down or overexpressed (GEO study)

Genes (296):
STXBP1, SNAP25, DNAJB2, MED27, PARK7, TMEM176B, RPLP1, PACSIN1, GABARAPL1, GNAS, SALL3, YWHAZ, JUND, COPZ1, HMGB1, ZDHHC14, PTGDS, PPIA, MYLK, CYFIP2, TRIO, ARHGDIB, ATP6V0B, SHROOM3, CLU,
ADCY2, SGTA, BSG, PDE6D, MAGED1, HTRA1, GZMM, CKB, ATP1B2, FXYD1, ASNS, OTUD7B, SERINC3, PCDHA2, TRAPPC2L, SURF4, MFGE8, TRIM28, SNCB, DCTN1, CLTC, EIF4A2, CDK2AP1, FKBP9, FABP7,
SGCE, TEF, HSP90AB1, SMIM14, CTBP2, UHMK1, POLR2G, CDK2AP2, PBX3, SQSTM1, SUCLG1, CASP7, CALM1, GPR162, PDPN, ECE1, EIF1, PNP, SELENOT, DDIT3, CLCA3P, PTPN13, ELOVL2, CLPB, GSTM5,
FKBP4, RAN, EEF1A1, NAB1, ATP5PF, ACBD6, DOLPP1, SAR1B, SPOP, ENO2, GRINA, DBP, PCBP1, WDR6, COX6A1, MT1A, ACLY, TIA1, SPTSSA, TPP1, GPS1, TCTA, EIF3L, EIF3B, MYL12A,
EIF3C, CRYM, REV3L, COA3, ATP6V1B2, H1-2, SEC61B, ZFAND5, HR, PRKACB, PRDM1, ATP6V0C, RAX, MYL12B, GEM, GNGT2, TULP1, SYT1, LAPTM4B, FLOT1, TSC22D4, IMPDH1, KIF22, NDUFA9, HSPA5,
RABAC1, CD9, ACTB, CMTR1, G6PC3, TXNDC5, HSPH1, DBI, S100A6, C1QTNF12, B3GAT3, MRFAP1, CNN3, CD63, HSD17B12, ITM2B, GTF2I, RPL41, NRIP1, ELOB, JAM3, LMAN1, STAT3, ATP6V1E1, STAM,
TUBA1B, PTMS, HSPA8, MYT1, SOCS3, COX7A2, PTPRN, CEBPD, CP, COX7C, MAP6, NDFIP1, GUK1, GABARAP, OPN1MW, ST3GAL5, NISCH, TMEM205, TMSB10, FAM107B, GUCA1A, RBP1, CCKBR, TMSB4X, YIPF4,
C12orf57, UBE2R2, POLR1H, TMEM230, HSP90B1, CNGA3, TLE3, VPS53, DYNLL2, RALBP1, GNB3, CUEDC1, SIRT2, CLCN3, UBB, H3-3B, SCG3, WDR13, BCAT1, NREP, DAD1, FTH1, MT2A, LAPTM4A, PCBP4,
GLO1, OPN1SW, CHD7, NRCAM, HOPX, ST13, COPS6, PYGM, SEZ6, KDELR1, CTSD, SMPD1, LGALSL, APBB1, ABCB4, EN2, NDN, PRNP, RTN1, OLFM1, YIF1A, VPS28, AAMP, ELOVL5, BTG2,
MFNG, ALAD, PTOV1, COG6, CHST2, ATP6V1G1, CPE, LTA4H, ACAA2, TMEM160, DLG4, NUCB1, WWC1, ANAPC2, TMEM223, APP, BRK1, FKBP2, ATG16L1, TSPAN9, SEC13, DNAJC5, GNAI2, HIGD2A, PSMC2,
TOB1, ARL6, CHGB, AMY1A, C4A, NDUFA7, SNRPB, TMED4, CLIC4, IFITM10, GNAT2, SOCS5, MGST3, ADPRH, ATXN7L3B, RND2, SRSF2, NR1I4, RBFOX2, DOC2B, ZDHHC16, RXRG, APOE, ACKR1, TOP1,
NUDT3, ST3GAL3, ADRB1, RPL10, RNASEK, GNB2, INPPL1, NFKB1, RAB18, PDHA1, H2AC6, OGT, MEF2D, TUBA1C, CAMK2B, RTN4, TUBA1A, UBE2V1, ATP6V0D1, GDI1, CLTB

Experiment: NRL DEFICIENCY MOUSE GSE8972 CREEDSID GENE 658 UP
